# Medium Spiny Neurons Q175 GSE103345 1

Organism: Mus musculus
Source: Enrichr library RNAseq Automatic GEO Signatures Mouse
Set type: genes differentially expressed between conditions of a GEO RNA-seq study

Up-regulated or higher (250):
1500009L16Rik 1700010I14Rik 9930012K11Rik Abca7 Abcb10 Abhd14b Adamts6 Adgra1 Agl Aifm2 Aldh9a1 Aloxe3 Ano4 Anxa9 Arl4c Arrdc1 Asap3 Asb16 Asl Atosb Atp2b4 B2m B4galt7 Bag2 Bcl7c
Bean1 Bscl2 Cacna1g Camk2n2 Capn2 Capn5 Caprin2 Capza1 Cbx4 Cbx8 Ccdc136 Cdhr3 Cers2 Cfap65 Cib2 Cited1 Ckap4 Clec2l Cnrip1 Cntrl Comtd1 Coprs CR974586.1 Cuedc1 Cux2
Cxxc4 Cyp4x1 Dcx Dgka Dleu7 Dlg5 Doc2a Dpysl3 Dus2 Ece2 Efemp2 Elp6 Emid1 Enah Enkur Erap1 Faah Fah Fahd2a Fkbp14 Fkbp1b Flt3l Frmpd1 Gab1 Gabrg1
Galns Gdf11 Gemin7 Gfpt2 Ggact Gkap1 Gm10273 Gm10406 Gm14406 Gm14410 Gm20708 Gm3194 Gm3383 Gm3468 Gm3512 Gm4750 Gm8281 Gng3 Gng4 Gpr161 Gpr45 Gprasp2 Greb1l Gsta4 Gsto1
H2-D1 Haus7 Hcn3 Hdac1 Hdac7 Hes6 Hmgn3 Hs3st1 Hycc1 Ifngr2 Ifnlr1 Igsf3 Kcnq4 Klhl5 Kndc1 Krt12 Krt20 Lamtor3l Laptm4b Lats2 Lgals8 Lhfpl3 Lmf2 Lnp1 Lrrfip1
Lrrn3 Ltbp4 Ly6h Lzts2 Map3k9 Marchf8 Matn2 Mettl27 Mgst1 Mief2 Mobp Msi1 Msrb2 mt-Atp6 mt-Nd3 Mtss1 Mturn Myo19 Myo1c N4bp2 Nacc2 Nagk Ncaph Ncoa4-ps Nectin2
Nek3 Nek7 Nelfb Nherf2 Ninj1 Nme2 Nol3 Nop14 Npr2 Nrbp2 Nsun7 Olfm2 Olfm3 Pafah1b3 Pald1 Pcdh19 Pcdha4 Pcdhb22 Pcdhb3 Pgap6 Phldb1 Phyh Pkdcc Plekhb1 Plxna3
Pnma3 Pnpla3 Poglut2 Poglut3 Pola2 Polr2a Pou4f1 Ppp1r26 Prr13 Psme1 Pygo1 Rab29 Rbbp8 Rbm11 Rdh12 Rgs13 Rgs19 Rhobtb3 Rhog Rnasel Rnaset2a Rpl14-ps1 Rprm Rps12-ps1 Rps6ka1
Samd14 Scamp2 Scn9a Scrn2 Sema4g Sema6c Slc22a5 Slc27a2 Slc29a4 Sat2 Sox11 Spag5 Srrm4 Ssh1 St3gal1 St6gal1 Stoml1 Syne2 Sytl2 Tbkbp1 Tcea2 Tdrd5 Tex9 Tgfb1i1 Tmem150a
Tmem255a Tmub1 Tnnt2 Tox2 Trpm4 Tsen15 Tshr Tsnax Tspan17 Tspan6 Uaca Unc13b Vill Vps37d Vwa5b2 Wdr27 Wsb1 Wt1 Zbtb7c Zfp367 Zfp52 Zfp647 Zfp7 Zfp90 Zyx

Down-regulated or lower (250):
Abcc12, Abi3bp, Acvrl1, Acy1, Adamts3, Adcy5, Aff3, Ago4, AI593442, Akap9, Akt2, Ankrd35, Anks1b, Arid3b, Arid3c, Arpp19, Arpp21, Atf6, Atp1a1, Atp1b2, Atp2a2, Atp2b1, Avil, B3gnt2, Bcr,
Bmal1, Cacna2d3, Cacnb1, Camk4, Camkk1, Camkk2, Ccdc88b, Ccm2, Cdcp1, Cdk2ap1, Cdk5r2, Celf1, Cers1, Chmp1b, Ciart, Cited4, Clspn, Clvs1, Cnr1, Coch, Col11a2, Cpne9, Crocc, Ctxn1, Cx3cl1,
D5Ertd579e, Dbpht2, Dctn3, Ddi2, Ddit4l, Ddn, Dgkb, Dhrs3, Dlg2, Dlgap3, Dmtn, Dnah1, Dnpep, Dpf1, Dpy19l3, Dusp1, Dusp14, Dusp18, Dusp6, Egr1, Egr2, Egr3, Elapor1, Elmod1, Hlf,
Ephx1, Etv5, Fbln5, Fbxl15, Fbxl16, Fbxo32, Ffar3, Fgf3, Fmnl1, Foxo1, Gabrd, Gadd45a, Garem1, Gcnt2, Gm13736, Gm14288, Gm16518, Gm28042, GM28048, Gm44126, Gm7244, Gm9531, Gnb5, Gpm6b, Gpr55,
Gpr83, Gprin3, Grm3, Gsg1l, H2bc4, Hbegf, Hdac11, Hipk4, Hivep2, Homer1, Hras, Hrk, Ier5, Ier5l, Ifi27l2b, Il10ra, Il17rc, Il2rb, Inf2, Inka2, Inpp5j, Inppl1, Ippk, Irf8, Itga5,
Itga9, Itpka, Jcad, Kazn, Kcnab1, Kcnh3, Kcnh4, Kcnj4, Kdm3a, Kdm4b, Klf9, Mafa, Lingo3, Lrrc10b, Lrrk2, Lynx1, Lzts3, Map6d1, Lpcat4, Mlf2, Mxd1, Myh7b, Myo3b, Myo5b, Neto2,
Ngef, Npas2, Npl, Nptx2, Nrep, Odf4, Osbpl8, P4ha1, Pcdh17, Pcdhga6, Pcdhgb6, Pcdhgc5, Pde10a, Pde1b, Pde7b, Pdp1, Peg10, Pfkfb3, Phyhip, Pitpnm2, Plcb1, Plcxd1, Plekhg4, Plk5, Rbp4,
Ppp1ca, Ppp1r16b, Ppp1r1b, Ppp2r2a, Ppp4r4, Ppp6r1, Pptc7, Pradc1, Prima1, Prkcb, Prkci, Prnd, Ptcd1, Ptp4a2, Ptpn5, Ptpn7, Ptprn2, Ranbp2, Rap1gap, Rasd2, Rasgef1a, Rbfox1, Rgs14, Rgs4, Rgs7bp,
Rgs9, Rhobtb2, Rnf144a, Rnf150, Rxrg, Ryr1, Sbk1, Scn4b, Scrn1, Sema7a, Septin11, Sertad4b, Sgtb, Sh2d5, Sh3rf2, Shisa2, Sik2, Sik3, Slc41a1, Slc9a5, Slit3, Smg5, Sorbs1, Spock3, Spry2,
St8sia3, Stk32a, Syndig1l, Tcf7, Tgfa, Thsd7a, Tle2, Tlnrd1, Tmed2b, Tmem121b, Tmem200b, Tns2, Traip, Trim9, Ttll11, Ttll3, Vrk1, Vti1b, Vwa7, Wipf3, Wnt4, Wnt8b, Zbtb18, Zdhhc14, Zmat4

Study: GSE103345
